Organism: Homo sapiens
Source: Harmonizome dataset NIBR DRUG-seq U2OS MoA Box Gene Expression Profiles
Set type: drug perturbation
Association: gene-drug perturbation associations by differential expression of gene following drug perturbation
Measurement: gene expression by RNA-seq

Increased expression (3):
- COL28A1 (collagen type XXVIII alpha 1 chain)
- RPS10-NUDT3 (RPS10-NUDT3 readthrough)
- CD300LB (CD300 molecule like family member b)

Gene set: BE-71-AV63_0.01uM
Dose=0.01uM, N1-(2-Aminophenyl)-N7-phenylheptanediamide, HDACs targeting HDAC1, HDAC3 (Novartis, 9543539)
Link: https://pubchem.ncbi.nlm.nih.gov/compound/9543539
